Organism: Homo sapiens
Source: Harmonizome dataset CMAP Signatures of Differentially Expressed Genes for Small Molecules
Set type: small molecule perturbation
Association: gene-small molecule associations by differential expression of gene following small molecule perturbation
Measurement: gene expression by microarray

Increased expression (98):
- ABCF2 (ATP binding cassette subfamily F member 2)
- ADAM23 (ADAM metallopeptidase domain 23)
- ADM (adrenomedullin)
- ATF3 (activating transcription factor 3)
- BAMBI (BMP and activin membrane bound inhibitor)
- BEST2 (bestrophin 2)
- BTBD18 (BTB domain containing 18)
- BTG2 (BTG anti-proliferation factor 2)
- CBX4 (chromobox 4)
- CCDC71 (coiled-coil domain containing 71)
- CD14 (CD14 molecule)
- CDKN1A (cyclin dependent kinase inhibitor 1A)
- CDKN1C (cyclin dependent kinase inhibitor 1C)
- CITED2 (Cbp/p300 interacting transactivator with ED-rich tail 2)
- COMMD4 (COMM domain containing 4)
- CXCL2 (C-X-C motif chemokine ligand 2)
- CXCR4 (C-X-C motif chemokine receptor 4)
- DLX2 (distal-less homeobox 2)
- DLX5 (distal-less homeobox 5)
- EDN1 (endothelin 1)
- EGR1 (early growth response 1)
- ELF3 (E74 like ETS transcription factor 3)
- FCF1 (FCF1 rRNA-processing protein)
- FCMR (Fc mu receptor)
- FH (fumarate hydratase)
- FOS (Fos proto-oncogene, AP-1 transcription factor subunit)
- FOSB (FosB proto-oncogene, AP-1 transcription factor subunit)
- FOXC1 (forkhead box C1)
- FSTL3 (follistatin like 3)
- GADD45B (growth arrest and DNA damage inducible beta)
- GPR3 (G protein-coupled receptor 3)
- GSTT2 (glutathione S-transferase theta 2 (gene/pseudogene))
- H2AC17 (H2A clustered histone 17)
- H2AJ (H2A.J histone)
- H2BC21 (H2B clustered histone 21)
- H2BC8 (H2B clustered histone 8)
- H3C2 (H3 clustered histone 2)
- H4C5 (H4 clustered histone 5)
- HBEGF (heparin binding EGF like growth factor)
- HEXIM1 (HEXIM P-TEFb complex subunit 1)
- HOXA1 (homeobox A1)
- HOXB2 (homeobox B2)
- HYAL1 (hyaluronidase 1)
- HYMAI (hydatidiform mole associated and imprinted)
- ID2 (inhibitor of DNA binding 2)
- IER5 (immediate early response 5)
- JMJD6 (jumonji domain containing 6, arginine demethylase and lysine hydroxylase)
- JUN (Jun proto-oncogene, AP-1 transcription factor subunit)
- JUNB (JunB proto-oncogene, AP-1 transcription factor subunit)
- KCNAB1 (potassium voltage-gated channel subfamily A regulatory beta subunit 1)
- KIF1C (kinesin family member 1C)
- KLF4 (KLF transcription factor 4)
- LEFTY1 (left-right determination factor 1)
- MADCAM1 (mucosal vascular addressin cell adhesion molecule 1)
- MAFG (MAF bZIP transcription factor G)
- MEAK7 (MTOR associated protein MEAK7)
- MSX1 (msh homeobox 1)
- NDOR1 (NADPH dependent diflavin oxidoreductase 1)
- NDUFA5 (NADH:ubiquinone oxidoreductase subunit A5)
- NFKBIA (NFKB inhibitor alpha)
- NGDN (neuroguidin)
- NR4A2 (nuclear receptor subfamily 4 group A member 2)
- OSR2 (odd-skipped related transciption factor 2)
- PABPN1 (poly(A) binding protein nuclear 1)
- PMAIP1 (phorbol-12-myristate-13-acetate-induced protein 1)
- RAB40A (RAB40A, member RAS oncogene family)
- RASL11B (RAS like family 11 member B)
- RDH11 (retinol dehydrogenase 11)
- RFPL3S (RFPL3 antisense)
- RHOB (ras homolog family member B)
- RND1 (Rho family GTPase 1)
- RPS28 (ribosomal protein S28)
- RRAD (RRAD, Ras related glycolysis inhibitor and calcium channel regulator)
- RSRP1 (arginine and serine rich protein 1)
- SAT1 (spermidine/spermine N1-acetyltransferase 1)
- SGK1 (serum/glucocorticoid regulated kinase 1)
- SIRT4 (sirtuin 4)
- SLC30A1 (solute carrier family 30 member 1)
- SNAI1 (snail family transcriptional repressor 1)
- SNHG3 (small nucleolar RNA host gene 3)
- SOCS1 (suppressor of cytokine signaling 1)
- SRSF5 (serine and arginine rich splicing factor 5)
- TBCC (tubulin folding cofactor C)
- TBL2 (transducin beta like 2)
- TCF3 (transcription factor 3)
- TLE4 (TLE family member 4, transcriptional corepressor)
- TMEM177 (transmembrane protein 177)
- TNFSF9 (TNF superfamily member 9)
- TPP1 (tripeptidyl peptidase 1)
- TSPYL2 (TSPY like 2)
- TUBB2A (tubulin beta 2A class IIa)
- UCN (urocortin)
- ULBP2 (UL16 binding protein 2)
- WNT16 (Wnt family member 16)
- ZFP36 (ZFP36 zinc finger CCCH-type)
- ZFP36L2 (ZFP36 like 2 zinc finger CCCH-type)
- ZNF362 (zinc finger protein 362)
- ZNF500 (zinc finger protein 500)

Decreased expression (100):
TBPL1, NCOA6, DUSP11, POLD3, CHRM3, ICE1, DUSP5, MACIR, SEC24B, CDCA4, QTRT2, WDR43, RLF, EIF2AK3, ZNF189, RNF111, ZNF217, GUSBP3, NDC80, NECTIN3, NFE2L2, NAA16, VANGL1, PUM2, ANKS1A,
GOLPH3, ARID5B, SLC38A2, SYBU, NEIL3, CHST15, LOC100272216, ZC3H4, MAP4K3, HJURP, SCAF8, LEMD3, TIPARP, ARSJ, ASAP1-IT1, ZBED5, GLI3, TBC1D31, CHD1, EFNA4, WDR47, SETD5, JMJD1C, ZMIZ1, OSBPL11,
ST3GAL1, GRAMD1B, VEGFC, CTCF, ARHGEF3, SGMS1, BANP, BCAR3, ZNF443, RCOR1, TNFRSF1A, SINHCAF, IRS1, TRIM32, KIAA0232, NUP153, PITPNB, URB2, TBCCD1, UBE2O, SUOX, NAV2, PFKFB3, KBTBD2, XKR8,
MAPK6, NRIP1, CASD1, HSPBAP1, CHSY1, MTCL1, TYW2, CSTF1, PIAS1, FBXO34, KAT7, ADNP, KIN, RAPGEF6, REV1, TAF5, ZNF322P1, RSBN1, PPM1D, MRTFB, SAV1, KIF18A, GBX2, TRIM24, E2F6

Set: camptothecin-4541
